Organism: Homo sapiens
Source: Harmonizome dataset Tahoe Therapeutics Tahoe 100M Perturbation Atlas
Set type: drug perturbation
Association: gene-drug perturbation associations by differential expression of gene following drug perturbation
Measurement: gene expression by RNA-seq

Increased expression (100):
MT2A GAPDH IGFBP3 ZC3HAV1 SPARC B2M MAP4K4 ERBIN MYH9 FNDC3B PKM KYNU RNF145 IGFBP7 RTN4 LDHA MSN SMAD3 CALD1 H3-3B CDK6 CD44 ARRDC3 PHLDA1 TPM2
IL6ST PLOD2 KTN1 RAB1A EXT1 UBR3 MED13L LUC7L3 HSP90AA1 SFPQ SERPINE1 YWHAE KMT2E VEGFC COL6A3 RPS12 COL1A1 EGR1 TXNIP RPS6 ANKRD11 EPAS1 CSDE1 DST PDLIM5
APLP2 VCL RPS14 GLS2 SRRM2 SDC2 PHC3 MTPN PPP1R12A ECE1 TM9SF4 RICTOR SRPK2 NF1 MKI67 MACF1 ANKRD17 IGFBP5 TNIP1 ITGAV SP100 ANKRD12 C1D ADM XRN2
KDM6A MT1X RAPGEF6 HSPA9 KPNA4 EIF4G3 EEF1A1 BCAR3 RPL9 ARID2 TPT1 VIM AKT3 FOSL1 ERC1 MYADM CALM1 HIF1A KHDRBS1 JARID2 GOLPH3 TRA2A ANKRD28 VPS72 ASAP1

Decreased expression (100):
- HSPA5 (heat shock protein family A (Hsp70) member 5)
- HSP90B1 (heat shock protein 90 beta family member 1)
- CDH13 (cadherin 13)
- AHNAK (AHNAK nucleoprotein)
- FN1 (fibronectin 1)
- SERPINE2 (serpin family E member 2)
- P4HA2 (prolyl 4-hydroxylase subunit alpha 2)
- TPM4 (tropomyosin 4)
- COL6A2 (collagen type VI alpha 2 chain)
- RAI14 (retinoic acid induced 14)
- LOX (lysyl oxidase)
- PDIA4 (protein disulfide isomerase family A member 4)
- SDC4 (syndecan 4)
- CXCL8 (C-X-C motif chemokine ligand 8)
- RAD51B (RAD51 paralog B)
- NRXN3 (neurexin 3)
- PTTG1IP (PTTG1 interacting protein)
- TMEM158 (transmembrane protein 158)
- BACE2 (beta-secretase 2)
- KMT2C (lysine methyltransferase 2C)
- CHD9 (chromodomain helicase DNA binding protein 9)
- SEC24D (SEC24 homolog D, COPII component)
- ZMYND8 (zinc finger MYND-type containing 8)
- CANX (calnexin)
- HDLBP (high density lipoprotein binding protein)
- LRRFIP1 (LRR binding FLII interacting protein 1)
- TENT5A (terminal nucleotidyltransferase 5A)
- AP3B1 (adaptor related protein complex 3 subunit beta 1)
- FRMD6 (FERM domain containing 6)
- TIMP3 (TIMP metallopeptidase inhibitor 3)
- SPDYA (speedy/RINGO cell cycle regulator family member A)
- HLA-B (major histocompatibility complex, class I, B)
- FTH1 (ferritin heavy chain 1)
- ITGA5 (integrin subunit alpha 5)
- CALU (calumenin)
- SPTBN1 (spectrin beta, non-erythrocytic 1)
- GNB1 (G protein subunit beta 1)
- SMYD3 (SET and MYND domain containing 3)
- AKAP9 (A-kinase anchoring protein 9)
- HLA-A (major histocompatibility complex, class I, A)
- COG6 (component of oligomeric golgi complex 6)
- ARL6IP1 (ARL6 interacting reticulophagy regulator 1)
- MICAL3 (microtubule associated monooxygenase, calponin and LIM domain containing 3)
- AFF3 (ALF transcription elongation factor 3)
- ANKIB1 (ankyrin repeat and IBR domain containing 1)
- GOLGA3 (golgin A3)
- PRELID2 (PRELI domain containing 2)
- PGK1 (phosphoglycerate kinase 1)
- PJA2 (praja ring finger ubiquitin ligase 2)
- APBB2 (amyloid beta precursor protein binding family B member 2)
- SEC31A (SEC31 homolog A, COPII component)
- EIF2AK1 (eukaryotic translation initiation factor 2 alpha kinase 1)
- MAP3K2 (mitogen-activated protein kinase kinase kinase 2)
- HMGA2 (high mobility group AT-hook 2)
- PDIA3 (protein disulfide isomerase family A member 3)
- TMSB10 (thymosin beta 10)
- MYOF (myoferlin)
- PDE4D (phosphodiesterase 4D)
- EXOC4 (exocyst complex component 4)
- GOLGA4 (golgin A4)
- ITPR1 (inositol 1,4,5-trisphosphate receptor type 1)
- PTMA (prothymosin alpha)
- MON2 (MON2 regulator of endosome-to-Golgi trafficking)
- MXI1 (MAX interactor 1, dimerization protein)
- HJURP (Holliday junction recognition protein)
- ELL2 (elongation factor for RNA polymerase II 2)
- PDIA5 (protein disulfide isomerase family A member 5)
- TAS2R14 (taste 2 receptor member 14)
- IL6 (interleukin 6)
- ARHGEF10 (Rho guanine nucleotide exchange factor 10)
- IARS1 (isoleucyl-tRNA synthetase 1)
- HLA-C (major histocompatibility complex, class I, C)
- COL5A1 (collagen type V alpha 1 chain)
- SLC5A3 (solute carrier family 5 member 3)
- PAPSS2 (3'-phosphoadenosine 5'-phosphosulfate synthase 2)
- HM13 (histocompatibility minor 13)
- HIP1 (huntingtin interacting protein 1)
- UMAD1 (UBAP1-MVB12-associated (UMA) domain containing 1)
- NDE1 (nudE neurodevelopment protein 1)
- SEMA5A (semaphorin 5A)
- SEMA4B (semaphorin 4B)
- ASAP2 (ArfGAP with SH3 domain, ankyrin repeat and PH domain 2)
- UGDH (UDP-glucose 6-dehydrogenase)
- ITCH (itchy E3 ubiquitin protein ligase)
- ITGB1 (integrin subunit beta 1)
- PFKFB4 (6-phosphofructo-2-kinase/fructose-2,6-biphosphatase 4)
- SSR1 (signal sequence receptor subunit 1)
- COL7A1 (collagen type VII alpha 1 chain)
- DIAPH3 (diaphanous related formin 3)
- TPR (translocated promoter region, nuclear basket protein)
- APOLD1 (apolipoprotein L domain containing 1)
- GPR173 (G protein-coupled receptor 173)
- LMAN1 (lectin, mannose binding 1)
- YWHAB (tyrosine 3-monooxygenase/tryptophan 5-monooxygenase activation protein beta)
- FLNB (filamin B)
- HERPUD1 (homocysteine inducible ER protein with ubiquitin like domain 1)
- GNAS (GNAS complex locus)
- CYP1B1 (cytochrome P450 family 1 subfamily B member 1)
- CLINT1 (clathrin interactor 1)
- ARF4 (ARF GTPase 4)

Gene set: Ciclopirox_SW 1088
Ciclopirox perturbation in SW 1088 cell line (Tahoe Therapeutics)
